Organism: Homo sapiens
Source: Harmonizome dataset NIBR DRUG-seq U2OS MoA Box Gene Expression Profiles
Set type: drug perturbation
Association: gene-drug perturbation associations by differential expression of gene following drug perturbation
Measurement: gene expression by RNA-seq

Increased expression (3):
- C1orf105 (chromosome 1 open reading frame 105)
- EIF4EBP1 (eukaryotic translation initiation factor 4E binding protein 1)
- TMEM258 (transmembrane protein 258)

Gene list: CA-65-MK91_1uM
Dose=1uM, Tosedostat targeting ANPEP, NPEPPS, LTA4H (Novartis, 15547703)
Link: https://pubchem.ncbi.nlm.nih.gov/compound/15547703
